# GSE171311 0 V 1 ELLAGIC ACID HUMAN

Organism: Homo sapiens
Source: Enrichr library RummaGEO DrugPerturbations 2025
Set type: genes differentially expressed after treatment with a drug or compound
Resource: https://rummageo.com/

Up-regulated or higher (1391):
MZF1, SLC12A2, DCUN1D2, CD3D, TMEM39B, FLG, KLHL28, CDYL2, IGFN1, CA2, GPBP1, VSIR, FRMD5, KLHL21, SNX9, CCR2, RAB23, BCL9L, TINAGL1, PSG8, PARD6B, ARHGAP23, FAM43A, ZNF317, NR4A3,
ZBTB10, SPRY2, KHDRBS3, ZNF266, RNASET2, WDR45, EPG5, EXD3, RIPOR3, PMP22, UPF2, DENND2C, RSPH3, PANK2, FOSL2, YPEL3, B3GNT7, BACH2, SCNN1B, MBD4, SPRING1, ARC, PTPN14, HIVEP2, FBXL20,
AGO3, SUSD6, RBPJ, TREM1, ALDH1A2, GADD45A, SLC9A1, KIFAP3, MAFG, CYB561D1, BNC2, CA12, TAF4B, NDST4, MAPK15, MEX3B, TAF13, KPNA7, PLXNB2, TFF1, MIMS1, RND3, STK4, ASAP1, PPP4R3A,
IL11, KLF4, ZYX, ACVR1C, BRIP1, TET3, CBL, ZC3H8, CREBBP, ITGA6, MPP2, GPIHBP1, FRMD6, TMBIM1, ARRDC2, CNIH3, CD300C, DDIT4, PCDH10, ENKUR, BNIP3L, NTS, RORA, CYP4F3, MEI1,
ZSWIM6, PITPNC1, GREB1L, PAQR3, SMIM29, PEAR1, LRRC8A, ERRFI1, LRP10, TFPI2, EPHA2, NSMF, EPHB3, ZNF616, MED15, TBX3, SETD2, ITPRIP, GAST, RND1, HHLA1, BRD10, RLIM, LRRC37A3, ELOVL1,
AAK1, CPM, UBE2D1, KIDINS220, FGD2, ZNF431, LMTK2, PHF24, TGFB1, KDM7A, ZMYM5, MLANA, CSF2, LAMA4, A4GALT, ZNF791, RUNX1, NETO2, ERBIN, FCHO2, FLNB, ARID1B, FBN2, TTC17, HIVEP1,
ATG14, ZNF845, TMC7, CHD7, PLK3, RASD1, IFRD1, SPRY4, KLF2, NXF1, MSX1, RICTOR, RAI14, EPC1, NOL6, VASP, KLF11, TRIM63, CCDC68, ZSCAN20, RASSF3, TBX21, SMNDC1, ECM1, MAST2,
SLC6A8, MED10, GPR137B, TOP1, NLRP9, SCAF11, SP100, ZNF773, MUC16, EVI5, GAN, OXSR1, DNMBP, FXYD5, LRRK1, PLEKHG5, ANKRD37, ELF3, WDR37, KDM4B, SECISBP2L, RPE65, ZNF800, SMG1, STXBP5,
ARHGEF4, DHRS12, TLR4, PICALM, C6orf89, RELA, MC1R, CCSER2, DSPP, POU2F2, TCP11L2, ZNF554, MMAB, ZNF621, MED13L, ITGA7, TENM3, MDGA1, PDZD8, RABGAP1L, STIM2, SLX4IP, ATG9A, PYROXD1, ROCK1,
KRTAP4-4, TSPEAR, NFAT5, PLAUR, LPIN1, MTMR14, DYRK1A, NUP58, PANX1, BLOC1S2, LLGL1, VGF, RNF103, KIAA1614, FGD6, UNC5B, IER3, ZFP36L1, CDK8, ASH1L, TEX38, NEK10, LMO7, MMP3, PLPP6,
ZBTB41, VRK2, SPATA31A1, BAIAP2L1, ZNF568, B3GAT2, HPCAL1, DCP1A, ARHGAP31, PFKFB4, IGF1R, TMEM236, UBALD2, CSMD3, ZNF28, FNDC7, USP32, HIPK1, ZFP36, EGLN3, AFDN, ATP9B, PTEN, SIPA1L1, ARL8B,
KLF12, SEC24B, MOSPD1, ZNF329, TMC8, RUNDC3B, KLHL15, OTOP2, MAP2K1, ARSJ, TNRC6C, SYNJ1, CEP85L, MAP1S, NBPF20, HPS5, RASAL2, PSTPIP2, DNAJB9, ENDOD1, SSBP3, AMELY, PAFAH1B2, CDKN2D, WASL,
SPNS2, CDA, PLEC, HLA-G, FBXW7, ZIM3, CRY1, PTAFR, ZSWIM4, MARK3, EEIG1, NAMPT, RNF115, METAP1, HIVEP3, FOS, EGR1, GCSAM, ARRDC3, ZNF114, SLC25A22, SERINC2, BRAF, DOCK4, NRP2,
BTBD10, TAGLN2, LDLR, STK24, BBC3, ELL, ZKSCAN5, DIPK2A, ARHGAP27, SUCO, CHST3, SLC20A1, MCTP1, RIPOR1, ANKRD13C, DUSP7, WIPF2, MT2A, BCL6, AMOTL1, KANSL1, GOLT1A, LHX6, GARIN1A, SLC12A6,
RFK, CDKN2AIP, MAP1LC3B, UBN2, KCNH8, CPEB4, KDM2A, EGR2, PDPK1, ZDHHC18, ZNF365, F8, ADAMTSL5, PDGFB, TLE3, PUM1, KMT2C, PMAIP1, GPSM1, TACC2, ANGPTL4, OTUD7B, GLIPR1, GBE1, STX1A,
GPRC5A, ZNFX1, KIF1A, INPP5K, NBPF12, RABGEF1, SLC7A1, PCNX4, RGCC, DUSP4, FAM13A, UCN2, ELF4, DGKA, TENT4A, CD68, AMMECR1L, SLU7, ZBTB7A, ZNF432, FOXJ2, G0S2, CD82, SVIL, SMURF2,
PLEKHM2, GPR3, CLN8, TAS2R38, RNF39, SAMTOR, PDGFC, PPP1R15A, PPFIBP1, GNA15, ZNF823, ZNF804A, WNT7B, DYNC1I1, ZNF146, RB1CC1, ATXN2L, IGFBP4, MCPH1, DUSP6, H1-2, FSTL3, FNIP1, CDC42BPG, ERICH1,
GPATCH8, RNF125, ZSCAN9, OSER1, MYADM, CSGALNACT2, NOTCH1, IGFL2, ARID3B, RAPGEF6, KDM6B, FEM1C, HDAC9, STK17A, CLIP2, HDAC5, OTUD4, MUC20, PPP1R18, MSANTD3, KLF13, MAK16, NBPF10, INO80D, TSSK6,
FBXO32, TBK1, ZNF814, ARHGAP32, GPATCH11, CLCF1, ABI1, TET2, TMEM40, SMG9, HBP1, SEC14L2, TANC2, ESAM, SAMD5, ZNF175, ST3GAL1, DOP1B, DDX52, CXCR6, FAM222B, MTMR6, CRB2, HEATR5B, FRMPD4,
LRATD1, NECTIN4, PRDM1, PAPOLG, KDM3A, EPC2, PLCXD1, NTSR1, ARMC7, CYP27C1, MFGE8, GPATCH2L, IL18RAP, ARHGEF18, SETD1B, SERTAD2, SESN2, RAPSN, C12orf71, RBM33, JCAD, NTN1, DUSP5, VPS37A, NUFIP2,
PTPN12, PDGFA, DUSP10, RAPH1, RPS6KA5, EFNB1, ANKRD12, SH3PXD2B, TMCC1, SRXN1, NBPF15, TRIM36, CD55, ATXN7L2, ZNF746, NFYA, ZNF83, KLHL29, FOSL1, PHC3, PTPRH, EFCAB5, MED13, AADAC, SERPINE2,
TNFRSF10D, MYCBP2, KLF5, GDF15, KRABD4, RFPL4B, GULP1, LPCAT1, IRS2, HTR1D, KIF17, SPEM2, PLCG2, PPP1R12A, ABTB1, UBXN7, NRARP, RIOK3, RTN4, PLEKHA5, RUBCN, TAF11L11, MEF2A, RBM47, AMPD3,
IL6R, LTBP4, BIRC7, PODXL, FRK, PNRC1, FRMD4A, CYTH3, ZNF611, SIGLEC12, ALPK3, LYPD4, RNF19A, RNF11, ETV3, ATG9B, SMOC2, CHRNA2, RALB, MEF2D, PPP3R1, RMC1, RDH5, SP6, ELOVL4,
DKK1, ACIN1, RDH10, CEP350, ERN1, NR2C2, IQCF1, YEATS2, MEGF9, BRWD1, MAPKBP1, RNF19B, CPNE7, NOTCH2NLC, REXO2, GARRE1, AGPAT4, ZNF555, BOD1L1, PAX6, METRNL, ZNF461, SLC2A3, LATS1, ANKRD28,
BTG1, PI4K2A, ZNF562, KLHL11, ZNF322, ASB6, CHRM4, CACNA1C, ATXN3, MDM2, FYN, MIER1, TUT7, ITGA5, CAPN8, ADPRHL1, MAST4, QSOX1, DAAM2, MTMR10, ULK1, RALGDS, RRAS2, MSN, FAM24B,
TBC1D8, RGMA, PELI1, LNPK, TBX15, QRFP, UBE2R2, SFSWAP, KATNBL1, KCTD13, SLC25A23, KDM5C, SEMA4D, ZFYVE26, SLC5A12, TASOR2, ANXA1, ZG16B, UTP23, ANKRD11, ICOSLG, HES2, MLC1, PRRC2B, CCNK,
ABLIM3, ZNF281, ZBTB18, GAREM1, ZNF529, PSME4, PPP2CB, ACVR1, ARFGEF3, RNASEH2A, CDC42EP2, NDE1, TMEM156, ZNF280A, NDRG1, CLIC5, SOX4, SMOX, SGMS1, FOXP1, CTNNAL1, MAPK6, RAB33B, RRAD, POMK,
KCMF1, NECTIN1, SRFBP1, TSPAN5, IGFBP1, SLAMF9, DLC1, MSL2, IPMK, CLEC1B, FNBP1, RNF44, ZNF335, TRPC7, TNXB, SDAD1, LPAR2, ACVR1B, DENND5A, NBPF8, CRAMP1, ZNF227, ZNF578, TXNL4B, MYSM1,
SCAF8, C1orf94, TERF2, HCST, TRIM38, POTEB3, GPC1, FAM171B, JUP, CPEB2, PIBF1, EGFR, IER2, RBMS2, PDE7A, SACS, HEG1, TLK2, MYOD1, PLAA, CYB5R4, IGFBP3, MAP3K7CL, ZNF140, RLF,
MAFF, CDH8, ARL14EPL, GATAD2B, FHL2, ZNF430, PRAG1, PMEPA1, CREB5, POU2F1, CACNA1H, GARIN1B, MORC3, NIBAN2, PTPN21, CCNI, SH2D1B, HMGA1, RASSF8, MIDN, AGO2, CHRNB1, USP48, RHOG, NEK7,
PAG1, GOLGA8M, GPCPD1, OTUD3, SIPA1L2, HOOK2, YBX3, RELT, C11orf96, SP140, ZNF160, SIRPA, MECOM, SKAP2, BRWD3, USP38, TMEM170A, EFEMP1, SOCS4, RNF138, SGMS2, MLLT10, DLX3, ISG20, DOT1L,
GJB3, SHOC2, ATOSB, SLC27A4, SPSB1, ALOX5, PTGES, DSCAM, KRT37, SMIM3, BCAR3, RNF144B, EMP1, TOX4, LCE1F, EPS15, MMP2, TDRD9, HYDIN, CNTF, ZNF813, LRCH1, NXPH1, ZFAND3, PPP1R13L,
FOXF1, C2CD3, RNF24, FHIP1A, SUN1, DCLK1, TNIP1, SMPD1, MAP3K2, ZNF407, CRIM1, PRKAR2B, CAMSAP2, ANKMY1, SLC35F3, PARD6G, AHNAK2, ATXN1, PLXNA2, PTHLH, POTEB, CST8, UBN1, C1orf226, CCR7,
ZNF701, RASA2, ZNF596, DNAJB2, HIPK3, KLF6, ASXL2, MKLN1, RNF2, TMEM68, UACA, ZEB1, USP37, ONECUT3, LRIF1, MED26, RBPMS2, PBX4, RNF122, ALCAM, ZNF765, PLOD2, ESYT2, REXO1, PFKFB3,
SOWAHC, IDS, B3GNT6, ZBTB11, TRIB1, GLP1R, ZNF212, CCNT1, GADD45B, MUC13, ZNF462, CYTH4, LCE3D, CALCRL, NCEH1, SZT2, TBC1D17, VEGFA, SBK3, TMEM81, HOATZ, ZC3H12C, ABL2, SPIRE1, PNKD,
MTMR3, FMN1, CEP135, ATXN2, RAB14, GDI1, KCNS1, CD300LB, DUSP12, NOCT, CCNG2, RMND5A, IQCJ-SCHIP1, MTMR9, VEZF1, ATXN7L1, CAMSAP1, PABIR3, MARK2, TRIM8, KCTD18, ZNF385A, HBEGF, PALLD, CSNK1E,
CAVIN2, OR7C1, BCL11B, TRIM29, MAPK13, SKI, AFF1, C3orf62, PLCL2, S1PR3, NCF2, OSBPL3, EGR3, PRRC2A, DDX6, HOOK3, FLG2, TOR4A, LRRFIP1, ZNF292, VPS37B, SH3TC2, HSPH1, PELI2, DSTYK,
TLE4, LCT, SCGB3A2, SPINT1, ENO2, UBALD1, RNF141, SERINC1, CD59, ZNF44, C13orf42, RFTN1, ITPRID2, RNF111, TAF3, RNASE1, FAM107B, CALCOCO1, SPATS2L, CREBRF, ZNF763, DCAF4L1, USP34, ZNF624, RRAGC,
YTHDC1, GMFG, DUSP8, SAMD4B, JAK2, MAFB, GTPBP1, CNOT4, PPP1R10, NIPBL, STAU1, LYVE1, PPP3CC, PAEP, MYLIP, ADAMTS9, SLC6A12, DMPK, PCDHA4, NCOA6, ERC2, TNFSF9, FOXN2, ZNF585A, ZNF841,
SEMA7A, ABHD5, VNN1, EZR, FSIP2, KIAA0040, PTPRJ, MIER2, LONP1, NAA80, FOXO3, ZBTB20, ZNF888, ITPKC, SMURF1, MAFK, GJB2, NR4A1, SLCO4A1, GMIP, PAPLN, PLCXD2, ZNF286A, CTTNBP2NL, WDR45B,
C8orf58, TIE1, ZNF583, OPTN, MFHAS1, MIGA1, CHMP4C, ZFPM2, NBPF1, ETS1, JUN, ARAP2, PML, MARF1, MITF, DNASE1, SYBU, AVPR2, B3GALT5, C2orf69, ZNF836, GATAD2A, WASF2, NALF2, TMOD1,
ZNF121, RFX3, BCORL1, TRIM56, ABHD2, GPSM3, TCF7L2, BRINP2, PDE4C, RBAK-RBAKDN, ZNF260, SRGAP1, YPEL5, SCAF1, STAM, PLA2G4C, ESF1, TIMP1, TNS1, RNF168, AQP3, TRIM72, MBNL1, VEGFC, RAB5A,
ZNF438, PLEKHA6, BMAL1, DPF2, SEMA4B, FAM3C, AGPAT5, GDNF, SLC4A7, MAP3K9, STX3, CXCR4, GCLC, LATS2, PRDM10, HECA, ATG12, ZNF267, PYY, BRD2, BAZ1A, TRIO, TCF20, YOD1, NR3C1,
TBL1XR1, ATF3, RESF1, PPY, MYCT1, ARID5B, ANKRD10, BCL10, SPANXN1, S100A6, STIM1, C13orf46, USP47, AKAP10, STC1, TP53BP2, FOXO3B, PTPRE, TC2N, FAM180A, ZNF143, STRN3, WDR44, MBTD1, CAPN2,
TMEM87A, ELL2, ZNF30, ARHGAP5, SH3RF1, AMZ1, USP53, EP300, MAP2K7, ZNF808, ZNF697, JAG1, EFNB2, NT5DC3, SOX8, ZNF570, ZNF282, HILPDA, GNA13, MMP12, AQP12B, ZNF382, FOSB, TMEM65, UGCG,
PAN3, NATD1, SP3, KRTAP4-2, BEND7, SWAP70, TFDP3, ATXN7, ZFYVE1, PSD3, MSANTD2, TMED7-TICAM2, ENOX2, KMT2E, KRTAP3-1, HELZ2, FOXJ3, ZMYND8, PXMP2, AKAP12, ATG2A, CXCL11, MYH16, TCAF2, NBPF26,
APP, RNF183, ZBTB43, MTMR11, POLD4, ZNF426, ZNF316, CWC27, ZNF341, SELPLG, DCLRE1C, TAC4, WSB2, PDE2A, BNIP3, RYBP, AFF4, HERPUD2, CBLL1, ADAT1, TCERG1L, POM121C, REV3L, PIK3CB, ITPR3,
MPPED2, ZRANB1, SMAD3, CTSB, ZNF766, LIF, PINK1, KAT6A, ZNF136, LYPD3, WHAMM, NLRP10, MCL1, SERPINE1, RIN2, ZBTB6, IER5, GRB10, LTBP3, SRPX, PEDS1, FBXO42, SPANXB1, PERP, LRATD2,
CFH, BICRA, KDSR, KLF7, RBM15, TSC22D2, CDPF1, TFF2, FBXO33, KIAA0513, SPAG11B, RYR2, SLK, SERTAD1, CITED2, NBPF19, ARG2, ZNF528, HYCC2, IQCF6, PTPRC, RANBP10, PPP2R2D, CDYL, COL6A1,
TUBAL3, GAB2, RHOF, SMAP1, ZNF280B, B4GALT6, CRTC3, RAB11FIP5, SLC12A8, KRT15, TPD52, TMEM33, UBL3, BCL2L11, GMEB1, SLC35E3, PRRG1, ZNF761, PLCD3, PLAG1, FLNA, PPP1R15B, PXDN, FBXL18, DYRK2,
RBM27, NCKAP5, ZNF92, NAGS, HSPB8, SPRED1, ARHGAP21, ASAP2, HIC2, ZNF550, CSRNP1, OSBPL11, XIAP, C2CD2L, KIF21A, COL6A2, FOXC1, FA2H, ZNF37A, GABRE, CARD11, SLC8A1, AKAP13, SLC11A1, TEP1,
SP4, CSTB, IL4R, PRCD, LDLRAD1, SH2B2, NBPF14, NCOA3, ADM, ZNF600, CCDC136, SNRK, SIM2, SERINC5, LOXL2, HRNR, IQSEC3, SNED1, OTUD1, SACK1G, MT1X, ATOSA, C3orf52, VPS4B, ARHGAP17,
KCTD5, PLEKHM1, MLXIP, SBF2, PEX11G, RUSC2, TIPARP, PLEKHO1, PLAT, GRIN3A, IGHMBP2, AOC2, LRRC75A, ZFY, GPAT3, VGLL3, COLEC12, WSB1, MYO6, APLP1, CTXND2, ITGAX, CFLAR, TBX2, EXD2,
RAPGEF3, RNMT, GCC2, NIPAL1, ZNF148, DUSP18, TMC6, WDR26, PPM1A, ELK4, GCNA, JMJD1C, PATL1, CD9, FRYL, TENT5C, ALOXE3, NUAK2, PROK2, PLAGL1, MMGT1, FKBP15, RSBN1, KRT19, TINCR,
RBBP6, GRAMD1C, SPOCD1, ZNF654, BRD4, KCTD11, SLC5A3, FBXL3, BMP2K, TAX1BP1, ADAM32, FERMT2, USP3, CNST, UIMC1, ZNF655, LUZP1, KLHL24, N4BP3, COL6A5, CNNM4, WFDC3, ZNF699, SPINT2, BHLHE40,
MARCHF8, B3GNT5, BLACAT1, GCNT1, STK17B, SLC35E4, TSHZ1, KITLG, KCNH2, PTBP3, ARAP3, NOTCH2NLB, STAG2, PITHD1, ANKRD1, CAPRIN2

Down-regulated or lower (816):
TXLNA, ADCY9, ACAD11, TRIM10, VPS13C, NOL7, FZD5, ZNF101, ECI2, WDR59, ACSM5, NQO1, UQCRC2, CTSC, SNRPG, TARBP1, DLC1, PSAT1, MIOS, SLC26A6, RTKN, MATN3, ATP5IF1, KNSTRN, PNPT1,
TGFBI, FCGBP, PYCR1, LYRM4, DUSP9, ALG8, BANF1, USP27X, MTA1, TMEM177, ZNF280D, DCTPP1, ALG9, RFLNB, SLC16A10, RCAN2, PPIL1, CHST13, PM20D2, NDUFS3, NDUFC2, PDZK1, MPG, IL17RB, PEBP1,
ZNF512B, SLC5A6, EEF1B2, SRMS, CCDC40, ZBTB42, MCM6, RPS27L, SNRPA, HSPD1, ACOX3, CNTLN, ERCC2, PRMT7, FGFRL1, APOM, RABL6, NEK3, USP18, SCLY, PDS5B, GATD1, PSMA3, MRPL43, COCH,
YIF1A, DLAT, SLC25A43, PRELID1, MMAB, MSI2, FAM161A, INTS8, HSPE1, NDUFA11, MORF4L2, LGALSL, SDC2, PTCD3, XPO4, LAMA5, HEPACAM, CDK4, UXT, ACAA2, SGSM2, TSEN15, CS, CARNMT1, APOH,
B4GAT1, NNT, RAD51C, ABCC6, QSOX2, FAH, PDCD6, KANK1, ABCG8, FTL, SMTN, COXFA4, SLC25A5, SOAT1, PIGN, PLOD1, HNRNPC, SERPINA3, NOP9, LGR5, ENPP3, MRPL38, PSPH, WDR6, PKDCC,
RPL3, PCDHB13, TMEM237, MPP7, TSEN34, LIAT1, ANXA2, RUSC1, PLA2G2E, PSME2, TSPAN9, CADPS2, CABIN1, SSBP1, ID1, RPS20, CHCHD6, DDX56, PJVK, SMLR1, FIGNL1, PAICS, SRSF5, SLC2A4RG, ING5,
ICMT, CRAT, ABCC2, ZNG1C, AMDHD1, UQCRQ, EBPL, XXYLT1, SUB1, PHKA2, NECAB3, PDIA5, ACSM2B, RNPEP, ZDHHC13, ASRGL1, LLGL2, DOCK7, SULT1A2, TIMM23, LSR, ZNF792, TARDBP, FCGRT, H3-3B,
DZIP1, F5, FARP1, ILF3, NTHL1, PPP2R1B, CYB5B, KANSL1, NLN, MAN2A1, PLPP3, SRSF1, COMMD6, ADSL, SEPTIN6, PLSCR4, ANKRD16, FKBP10, GMDS, ALDH1B1, RPL22L1, OTC, MRPS18C, RNASEH2B, NPPC,
DSN1, RRAGA, ATP2B1, SLC2A9, SLC25A14, TTC31, DUSP3, MTARC1, DIS3L, TMEM126A, SRSF2, SNRPF, AP2A2, IDH3G, PEX10, HSPBP1, TOMM6, DPYD, CBY1, SERPINH1, MTTP, ATP5MC1, UBFD1, ORM1, PLOD3,
LPCAT3, ABCB10, CHST12, PLXNB1, PDE3B, SUOX, GPX2, NADSYN1, PMPCA, QPRT, SEMA6B, VCAN, CERS4, LRIG1, BTBD16, TECTB, RAN, UBAC1, CXXC5, MAP7D2, NES, DHRS1, TMT1A, PLPP5, MMP15,
SNF8, ADPGK, PHB2, PDIA4, CTDSPL, DGKK, TET1, SLC39A5, ORM2, ARFRP1, ANXA9, CDH2, LZTS2, TFB1M, TLCD3A, C5, SOBP, PNRC2, POLDIP2, PLXNC1, CPSF1, GIPC2, ASGR2, IMPA2, NUDT5,
NDC1, FARSB, CPNE2, GSTK1, SELENOP, KATNB1, LMNB1, NDUFB11, AARSD1, PITRM1, HSDL2, CENPI, CD302, SSR4, GLOD4, WDR4, IPO4, CORO2A, MCEE, UBE2T, AGMAT, CTC1, HNF1A, NDUFA1, TRMT2A,
CNOT6L, ITGB3BP, TCEA3, STT3B, RABEPK, ZNF362, SRSF3, GFRAL, RBM8A, DHFR, CCDC34, PDHA1, POLR3B, SLC17A9, ALDH4A1, SERPINA7, AKNA, SDR39U1, KIF1C, KYAT1, SERPIND1, SKIC8, PPID, FILIP1L, AIMP2,
NHLRC3, SLC1A4, NDUFAB1, MALSU1, MRPL17, TTC27, RAB17, ANGEL1, SUV39H2, GDPD5, SERPINA4, COA4, INTS10, SLC13A5, SIRT5, OGFOD3, SLC25A12, ERI1, PHGDH, UNG, FAXDC2, FAM20C, ANAPC16, CTTN, CTPS2,
LAMP1, PMF1-BGLAP, PPIA, LSM4, ACACB, CDIP1, PRPS1L1, HINT1, GCSH, ADCK5, MAPKAPK5, NDUFB8, APOA5, MSTO1, AIFM1, EFNA1, ORC3, DNAJC19, DMAC1, TOMM20, PLEKHG6, SERPINF1, PHYH, LRRC45, MANEAL,
DHCR7, MRPL34, MARS2, ELAC2, MRPL40, FDPS, RIOX2, DNPEP, TRNP1, ADGRG6, MCM3, DIS3L2, CHMP4B, POLR1B, RILPL2, CCDC57, SLC19A1, COL4A5, ANAPC1, TUBA1B, PPT1, SLC44A3, SHC1, HPN, HMGN2,
TMEM37, TXNDC17, NFATC2, KNOP1, PAQR8, ITPA, PSMG1, GYG2, TTF2, EML4, CDK2AP1, GALT, SFXN5, MON2, CFL2, TNS4, MANEA, MGST2, ZNF358, FBXO44, ALDH18A1, SAPCD2, ASPSCR1, CENPV, ALDH3A2,
ID3, TOMM5, POLD2, RBP4, RMDN1, SPA17, USP2, USP21, SLC11A2, HAGH, B9D1, VWA8, NEU4, NDRG2, ANAPC5, AGK, CNPY4, DNAJC22, SLC43A1, KPTN, KDELR2, AGXT, MRPL57, PWWP3A, TRIM47,
DHRS11, CKS2, GCDH, KLHL23, LAMB1, MRPL30, SERPINF2, DBI, CACFD1, PM20D1, SANBR, SCARB1, CP, SLC26A1, DHX57, NT5DC2, ISOC2, IGDCC3, IFI30, C12orf75, HIBADH, BLMH, SRSF10, CFI, NDUFS5,
TEDC1, XBP1, INAVA, HOMEZ, FAM20A, PPARGC1A, FGB, MBD4, ACACA, ATPAF1, MRPS26, RFX5, DMD, PAFAH1B3, MPC1, SKIC2, SLC22A31, TEAD2, PPP6R2, CHKA, PFAS, OTX1, COPZ1, RANBP1, ODAM,
ANTXR1, MEGF8, HMMR, NREP, CHPT1, NID1, H2AX, RFC5, MSH2, GLYCTK, GRHPR, AAAS, LARGE2, PSRC1, SLC25A2, DECR1, UBXN11, RPN2, H2AZ1, DNAJC15, TXNDC5, ATP9A, METAP1D, PMPCB, FADS2,
CDC23, ABCG5, CDCA3, FAM177A1, CTPS1, TYMS, ETFB, SLC38A5, PSMD6, ACOD1, SHF, LYZ, LRRC61, F7, NOTUM, SULT2A1, SLC39A14, VDAC2, SH3GLB2, CAMSAP3, SH2D4A, SFI1, MAPRE2, SLC47A1, CPB2,
MPST, NME2, GRK3, TEDC2, CALD1, PPM1F, NDUFA9, ZNF232, CCDC85C, HSP90B1, GLDC, ARGLU1, COL18A1, CORIN, MMP1, MCRIP2, TRMU, WDR81, PRDX2, TUBA1A, CRLF1, ISY1-RAB43, UBE2A, ABCG2, FKBP3,
GPC3, PRKDC, STOML2, GCAT, PKP4, NUBPL, SERPINA10, SAA4, MUSK, SLC22A5, INPP5D, RASSF4, RAVER2, TRAP1, BPIFB2, ENPP2, GNPAT, CDKN3, ETV4, DHRS7B, RBBP7, POLD1, HNRNPA3, GID8, MAPK12,
CPVL, ASS1, CNPY2, ARHGEF16, AIF1L, SEC22C, POLE4, PTOV1, PRPSAP1, USP13, CHDH, SNRPD2, IFITM3, PRPF38A, NDUFB9, BOD1, IFT80, PCYT2, PCK2, HMGB1, FN3K, TRIM27, MOV10, LMAN2L, GCH1,
TIMM13, NUP160, FGFR4, GATA4, PABPN1, SELENBP1, SOX12, SLC7A2, HSD17B7, CHURC1-FNTB, STAT1, LAP3, SOAT2, TMA7, ANPEP, TJP2, SLC31A2, LYRM1, LANCL2, SERPINA2, MRPS14, CARHSP1, MYORG, VIL1, EEF1AKMT4,
ABCD4, TTC38, ABCB7, UQCC3, KAT2A, GGCX, PLCB3, CYP2W1, USP9Y, AGBL5, SLC2A2, COMT, CFAP44, LRPPRC, MRPL21, NSA2, KHK, MACROH2A2, CYP21A2, APOA2, NR6A1, ATRAID, PLP1, THBS1, NDUFB10,
IDH1, PIPOX, SRRT, POLR3K, MYO5C, SERPINA9, MTSS2, RBL1, MOCOS, PCYOX1, MAGED2, MPHOSPH10, DXO, MTCH2, TRA2B, PYDC1, ERP29, ZNF260, COMMD2, ACBD6, TRMT61B, MRPL58, STS, ADH6, POLD3,
FTCD, PCBD1, C4A, TFR2, SLC13A3, NHERF1, DTNB, NUP133, ATAD2, KCTD14, CALR, FREM1, MAT2A, SLC6A4, ATP5PO, DGAT1, USP54, SLC18B1, ARHGEF40, TBCB, MAOA, FKBP5, SHMT1, MKS1, SNRPD3,
LHPP, PGAP3, XPOT, CRLS1, FAM219B, PIEZO2, ACAD9, SH3D19, PLEKHB1, SHMT2, LOC102724560, SPARC, BUB1B, HOXD1, CCNB1, MRPS22, TRIP13, NDUFB2, BCAM, PARPBP, ANAPC13, JPT2, MTERF4, COQ7, TMEM243,
ANKEF1, RRP1B, HDAC2, GALM, BBS7, DPYSL2, CTSH, MPDU1, WASHC2A, ATP5F1A, ELP5, LMF2, RHOU, ERAP1, VPS29, AGFG2, ANAPC7, DDAH2, SIVA1, FAN1, SULT1A3, SPICE1, AFMID, ARHGAP26, TLN2,
EPB41L4B, IARS1, SUGP2, CDKN2C, SLC6A11, HPS1, TMEM165, FLVCR1, PEX3, COQ9, RPS6KB2, ACOT2, UROS, RNF26, MYH10, NANS, AURKA, THADA, KREMEN1, SERPINA5, COLGALT1, RAD50, SLC5A11, BCAT1, MRPL41,
LIPC, SRSF6, TSPAN6, ABCB4, VPS13A, FRAS1, UGGT2, TFDP1, NCAPD3, NQO2, NEIL3, PCSK9, PALMD, BPHL, CDK5RAP3, PROC

Study: GSE171311
